BRD-K57282030_JW-7-24-1_HME1_24_h_1.11_um
Homo sapiens, Harmonizome dataset LINCS L1000 CMAP Signatures of Differentially Expressed Genes for Small Molecules

Set type: small molecule perturbation
Association: gene-small molecule associations by differential expression of gene following small molecule perturbation
Measurement: gene expression by L1000 assay

Increased expression (66):
1060P11.3, ABCA1, ADIRF, AMIGO2, AREG, BHLHE41, CD24, CD9, CFD, CNN1, CPM, CRABP1, CST1, DENND2D, DUSP4, ECHDC2, EGFR, ERBB2, FBLN1, GALC, GRN, GULP1, HBP1, ID3, IFI27,
IFI44L, IFI6, IFIH1, IFITM1, IGFBP7, IL1A, IL1B, IRF9, ISG15, ISG20, JAG1, LAMA3, LAMC2, LITAF, LOC100505650, LYN, MAFF, MEIS1, MMP1, NGRN, PAPSS2, PDGFD, PLEKHA5, PPFIBP2, PRSS21,
RELB, RNASET2, SCGB1D2, SCGB2A1, SCGB2A2, SNHG32, SPDEF, SQSTM1, SSPN, ST6GALNAC2, ST6GALNAC5, SWAP70, TPP1, TRAF5, TRIB1, ZBED2

Decreased expression (47):
ANP32E, BIRC5, CBR3, CCNA2, CDC42, CDCA3, CENPA, CEP55, CIT, COL1A2, COPS7A, DDIT4, DLGAP5, ELAVL1, EZH2, FASTKD5, FEN1, FOXM1, H2BC12L, HMGCS1, HMOX1, INSIG1, KIF18B, KIF20A, LBR,
LMNB1, LSM5, LUM, LYZ, MELK, MKI67, MLLT11, MSMO1, NUSAP1, PCLAF, PIH1D1, PLK1, PPP1R3C, RAD23B, RCAN1, S100A8, S100A9, SESN1, SPARC, SUB1, TPX2, TRIM2
